# Nad metabolism mrna involved expression, PMC6971268 (Table1)

Organism: Homo sapiens
Source: Enrichr library Table Mining of CRISPR Studies
Set type: hits from tables of published CRISPR screens

Genes (34):
- AFMID (arylformamidase)
- BST1 (bone marrow stromal cell antigen 1)
- CD38 (CD38 molecule)
- ENTPD1 (ectonucleoside triphosphate diphosphohydrolase 1)
- HAAO (3-hydroxyanthranilate 3,4-dioxygenase)
- IDO1 (indoleamine 2,3-dioxygenase 1)
- IDO2 (indoleamine 2,3-dioxygenase 2)
- KMO (kynurenine 3-monooxygenase)
- KYNU (kynureninase)
- NADK (NAD kinase)
- NADSYN1 (NAD synthetase 1)
- NAMPT (nicotinamide phosphoribosyltransferase)
- NMNAT1 (nicotinamide nucleotide adenylyltransferase 1)
- NMNAT2 (nicotinamide nucleotide adenylyltransferase 2)
- NMNAT3 (nicotinamide nucleotide adenylyltransferase 3)
- NMRK1 (nicotinamide riboside kinase 1)
- NMRK2 (nicotinamide riboside kinase 2)
- NNMT (nicotinamide N-methyltransferase)
- NT5E (5'-nucleotidase ecto)
- PARP1 (poly(ADP-ribose) polymerase 1)
- PARP2 (poly(ADP-ribose) polymerase 2)
- PARP3 (poly(ADP-ribose) polymerase family member 3)
- PNP (purine nucleoside phosphorylase)
- QPRT (quinolinate phosphoribosyltransferase)
- SIRT1 (sirtuin 1)
- SIRT2 (sirtuin 2)
- SIRT3 (sirtuin 3)
- SIRT4 (sirtuin 4)
- SIRT5 (sirtuin 5)
- SIRT6 (sirtuin 6)
- SIRT7 (sirtuin 7)
- TDO2 (tryptophan 2,3-dioxygenase)
- TNKS (tankyrase)
- TNKS2 (tankyrase 2)

Study: PMC6971268
